CPC019 HA1E 6H-BRD-K46373671-10.0
Homo sapiens, Enrichr library LINCS L1000 Chem Pert

Set type: genes differentially expressed after treatment with a drug or compound
Resource: https://clue.io/

Up-regulated or higher (64):
ABCC6, ABCC8, AGL, AKTIP, ALX3, ANKMY1, AOAH, AP1S2, APOE, ASF1A, B3GNT1, BEX4, BIN3-IT1, C5, CARMIL1, CCNH, CEND1, CNOT3, CNOT8, CRY2, CSF2RA, CST8, DBH, DBP, DNAH17,
DOCK6, EDA, ELSPBP1, EPHA3, ERG28, FAM120A, FAM149B1, FSHB, FTSJ1, FUBP1, GAPDH, GRM4, GYS1, HNRNPDL, IFI44L, IL22RA1, IPO7, KLK13, LHCGR, METTL4, MFNG, NALF2, NPAS2, NR0B1, OAZ2,
PHC1, PLSCR1, PRAMEF11, PRB1, PRUNE1, RBM6, RETREG2, RRN3, SESN1, SUV39H1, TGM3, TMEM109, UTP25, XK

Down-regulated or lower (23):
ZNF79, ZNHIT6, KBTBD11, FBLN1, ZNHIT3, ERBB3, GAA, ARPP19, LSM14A, MAP7D1, SPPL2B, GTF2E2, OR10J1, CASP6, HAVCR1, DTNA, DTNB, ZNF787, HRC, NRG1, ZNF783, ZNHIT2, CRYZ
